BRD-A40431293_-666_A375_6.0_h_10.0_um
Homo sapiens, Harmonizome dataset LINCS L1000 CMAP Signatures of Differentially Expressed Genes for Small Molecules

Set type: small molecule perturbation
Association: gene-small molecule associations by differential expression of gene following small molecule perturbation
Measurement: gene expression by L1000 assay

Increased expression (128):
- GJA1 (gap junction protein alpha 1)
- TXNRD1 (thioredoxin reductase 1)
- GSE1 (Gse1 coiled-coil protein)
- SH3BGR (SH3 domain binding glutamate rich protein)
- PPM1A (protein phosphatase, Mg2+/Mn2+ dependent 1A)
- ARID4B (AT-rich interaction domain 4B)
- CRYAB (crystallin alpha B)
- SERPINH1 (serpin family H member 1)
- MAP1LC3B (microtubule associated protein 1 light chain 3 beta)
- LTF (lactotransferrin)
- MT1M (metallothionein 1M)
- 1060P11.3
- GABPB1 (GA binding protein transcription factor subunit beta 1)
- JUNB (JunB proto-oncogene, AP-1 transcription factor subunit)
- DNAJB4 (DnaJ heat shock protein family (Hsp40) member B4)
- DNAJB2 (DnaJ heat shock protein family (Hsp40) member B2)
- BCL6 (BCL6 transcription repressor)
- BAG3 (BAG cochaperone 3)
- EIF1 (eukaryotic translation initiation factor 1)
- DDIT3 (DNA damage inducible transcript 3)
- NDRG1 (N-myc downstream regulated 1)
- JUND (JunD proto-oncogene, AP-1 transcription factor subunit)
- MMP1 (matrix metallopeptidase 1)
- JCHAIN (joining chain of multimeric IgA and IgM)
- CD55 (CD55 molecule (Cromer blood group))
- CLU (clusterin)
- NUPR1 (nuclear protein 1, transcriptional regulator)
- HSPA6 (heat shock protein family A (Hsp70) member 6)
- XBP1 (X-box binding protein 1)
- ITGAM (integrin subunit alpha M)
- MMP9 (matrix metallopeptidase 9)
- PPP1R15A (protein phosphatase 1 regulatory subunit 15A)
- DUSP1 (dual specificity phosphatase 1)
- CBS (cystathionine beta-synthase)
- NAMPT (nicotinamide phosphoribosyltransferase)
- EPRS1 (glutamyl-prolyl-tRNA synthetase 1)
- MAOB (monoamine oxidase B)
- DNAJB1 (DnaJ heat shock protein family (Hsp40) member B1)
- CDKN1A (cyclin dependent kinase inhibitor 1A)
- RGS2 (regulator of G protein signaling 2)
- SQSTM1 (sequestosome 1)
- DOK5 (docking protein 5)
- FMOD (fibromodulin)
- CHAC1 (ChaC glutathione specific gamma-glutamylcyclotransferase 1)
- OSER1 (oxidative stress responsive serine rich 1)
- CHI3L1 (chitinase 3 like 1)
- HSPA13 (heat shock protein family A (Hsp70) member 13)
- ATF3 (activating transcription factor 3)
- AKAP13 (A-kinase anchoring protein 13)
- ALDH1A2 (aldehyde dehydrogenase 1 family member A2)
- ASNS (asparagine synthetase (glutamine-hydrolyzing))
- ODC1 (ornithine decarboxylase 1)
- SLC2A3 (solute carrier family 2 member 3)
- HMOX1 (heme oxygenase 1)
- RIOK3 (RIO kinase 3)
- CA2 (carbonic anhydrase 2)
- MSX1 (msh homeobox 1)
- GEM (GTP binding protein overexpressed in skeletal muscle)
- CCNA1 (cyclin A1)
- GDF15 (growth differentiation factor 15)
- PHGDH (phosphoglycerate dehydrogenase)
- GLUL (glutamate-ammonia ligase)
- RHOB (ras homolog family member B)
- CHI3L2 (chitinase 3 like 2)
- SPAG9 (sperm associated antigen 9)
- GADD45A (growth arrest and DNA damage inducible alpha)
- RGS16 (regulator of G protein signaling 16)
- MMP11 (matrix metallopeptidase 11)
- CACYBP (calcyclin binding protein)
- MYC (MYC proto-oncogene, bHLH transcription factor)
- SAT1 (spermidine/spermine N1-acetyltransferase 1)
- ZBTB10 (zinc finger and BTB domain containing 10)
- RLF (RLF zinc finger)
- HMGCS1 (3-hydroxy-3-methylglutaryl-CoA synthase 1)
- CLDN3 (claudin 3)
- IGLJ3 (immunoglobulin lambda joining 3)
- HERPUD1 (homocysteine inducible ER protein with ubiquitin like domain 1)
- ATP2B1 (ATPase plasma membrane Ca2+ transporting 1)
- IFRD1 (interferon related developmental regulator 1)
- JUN (Jun proto-oncogene, AP-1 transcription factor subunit)
- IER5 (immediate early response 5)
- HBP1 (HMG-box transcription factor 1)
- ETS1 (ETS proto-oncogene 1, transcription factor)
- EIF5 (eukaryotic translation initiation factor 5)
- HSPB1 (heat shock protein family B (small) member 1)
- NCOA3 (nuclear receptor coactivator 3)
- HSPD1 (heat shock protein family D (Hsp60) member 1)
- NUP58 (nucleoporin 58)
- PSAP (prosaposin)
- MMP3 (matrix metallopeptidase 3)
- H2BC12 (H2B clustered histone 12)
- NFIL3 (nuclear factor, interleukin 3 regulated)
- SLC3A2 (solute carrier family 3 member 2)
- DTNA (dystrobrevin alpha)
- MME (membrane metalloendopeptidase)
- LARP6 (La ribonucleoprotein 6, translational regulator)
- GAB2 (GRB2 associated binding protein 2)
- ZFP36 (ZFP36 zinc finger CCCH-type)
- MAFB (MAF bZIP transcription factor B)
- ARHGEF2 (Rho/Rac guanine nucleotide exchange factor 2)
- MAN1A1 (mannosidase alpha class 1A member 1)
- MYO1D (myosin ID)
- TRIB3 (tribbles pseudokinase 3)
- RNMT (RNA guanine-7 methyltransferase)
- HSPH1 (heat shock protein family H (Hsp110) member 1)
- COL1A1 (collagen type I alpha 1 chain)
- AGAP1 (ArfGAP with GTPase domain, ankyrin repeat and PH domain 1)
- ARC (activity regulated cytoskeleton associated protein)
- UPP1 (uridine phosphorylase 1)
- FHL2 (four and a half LIM domains 2)
- SPATS2L (spermatogenesis associated serine rich 2 like)
- LCP1 (lymphocyte cytosolic protein 1)
- DCN (decorin)
- NEU1 (neuraminidase 1)
- CHIC2 (cysteine rich hydrophobic domain 2)
- UBB (ubiquitin B)
- IER2 (immediate early response 2)
- SCG5 (secretogranin V)
- SLC30A1 (solute carrier family 30 member 1)
- DNAJB9 (DnaJ heat shock protein family (Hsp40) member B9)
- FAS (Fas cell surface death receptor)
- HSP90AB1 (heat shock protein 90 alpha family class B member 1)
- EGR1 (early growth response 1)
- PMAIP1 (phorbol-12-myristate-13-acetate-induced protein 1)
- SLC7A11 (solute carrier family 7 member 11)
- STAM (signal transducing adaptor molecule)
- CHORDC1 (cysteine and histidine rich domain containing 1)
- CEBPG (CCAAT enhancer binding protein gamma)

Decreased expression (87):
HMG20B, TACC3, LGALS3BP, SPTSSA, DUSP4, PLK1, TNFRSF21, NPY1R, TM4SF1, CENPA, CDK2, CEMIP2, PIP4K2B, KHDC4, CD74, CAV1, MAGEA3, ACSF2, TMEM223, TOP2A, RFX5, GTSE1, PLAAT3, THBS1, CCNF,
CDC25B, GNG11, MCAM, SFRP1, SMAD3, IGFBP3, PEBP1, AREG, CTSW, TUSC3, MAT2A, ICMT, BIRC5, NUP62, PPARG, RARRES1, ID1, SERPINA5, SRPX, SUV39H1, CALD1, CTSC, CCNA2, AURKA, MAGEA6,
PLAAT4, MYBL1, IER3, POLR2L, GOLGA8B, TKTL1, SMARCA1, CRYBG1, CCND1, TFAP2B, HMGA2, IGSF3, TXLNA, LGALS1, PRSS23, CSGALNACT1, WWTR1, FUBP1, ARHGAP29, KLHL9, SLC1A1, JPT2, KRT7, CAV2, CDK1,
LYPLA1, LUC7L3, UBE2C, ASPH, MARCKSL1, CPS1, KIF20A, RRS1, BLCAP, KIF2C, BST2, POLG2
